Gene list: Renal fibrosis mirnas summary involved, PMC6515288 (Table1)
Species: Homo sapiens
Database: Enrichr library Table Mining of CRISPR Studies
Study: PMC6515288
Set type: hits from tables of published CRISPR screens

Genes (12):
AZIN1, CTNNBIP1, EGR1, HIF1AN, HPIP, PDE3A, PTEN, RHEB, ROCK2, SOCS1, TRPC1, YBX1
